NUF2
Homo sapiens, Harmonizome dataset LINCS L1000 CMAP CRISPR Knockout Consensus Signatures

NUF2, NDC80 kinetochore complex component. This gene encodes a protein that is highly similar to yeast Nuf2, a component of a conserved protein complex associated with the centromere. Yeast Nuf2 disappears from the centromere during meiotic prophase when centromeres lose their connection to the spindle pole body, and plays a regulatory role in chromosome segregation. The encoded protein is found to be associated with centromeres of mitotic HeLa cells, which suggests that this protein is a functional homolog of yeast Nuf2. Alternatively spliced transcript variants that encode the same protein have been described. [provided by RefSeq, Jul 2008] (NCBI Entrez Gene Database, 83540)

Link: https://ncbi.nlm.nih.gov/gene/83540
Set type: gene perturbation
Association: gene-gene associations by differential expression of gene A following perturbation of gene B
Measurement: gene expression by L1000 assay

Increased expression (250):
WDR7, S100A8, VEGFA, CA2, SCGB2A1, EMX2, TNNT1, TIMM22, TMSB15A, CSTA, PCK1, SLC6A8, S100A9, RGCC, GJA1, KRT14, SCGB1D2, FABP4, TSPAN12, DNMT3A, DIPK1A, SNCA, ATP6V1D, PEG3, IGFBP5,
CRYAB, KRT23, NRCAM, MFAP5, SLC14A1, GADD45A, POSTN, ESM1, SCGB2A2, CHI3L1, MOSPD1, CLCA4, TCTA, CRABP2, HTRA1, RGS4, SERPINB5, TIMP3, ASS1, CA12, PAN2, CTNND1, SERPINB2, CDC20, PRTN3,
ZFPM2, MT1X, MT1G, PODXL, TXNL1, ZNF395, SLC38A1, YPEL5, MPPED2, CA4, RAP1GAP2, S100A14, SHB, CD200, HCRT, HSD11B2, ARMCX1, GBE1, SCRG1, CSRP2, MT1F, ZNF415, DOK5, TRHDE, BBOX1,
PTPRO, NARS1, FHL1, CX3CL1, MBD2, JAM2, ESR1, KHDRBS3, SLC2A5, IFNAR1, CDK14, UCP2, HDAC9, HS2ST1, GULP1, PDE2A, SERPINB8, LDB2, VPS4B, GABRP, TAGLN, SCN3A, BLNK, MXI1, RAPGEF4,
CX3CR1, RIDA, ORC1, PPP1R3C, AZGP1, ANGPT2, TLN1, CD36, FCGBP, ADGRL4, OSBPL10, POLI, GSTA1, GUK1, BEX4, DNAJB6, EXT1, ADAMTS5, GNAS, INHBE, RGS16, BSG, FOXG1, DIO1, NUPR1,
BCHE, RRS1, ACTA1, CD52, SSR3, PLPPR4, CAMK2N1, LINC00623, CSAD, ARF3, THEMIS2, CD9, ZNF271P, FAM114A1, CLDN7, PROM1, PCOLCE2, NBEA, NUAK1, AOX1, ST3GAL6, EHD3, TNIP1, CHAC1, GALNT6,
RIPOR2, FLT1, LDOC1, PPP1R15A, CDH13, H1-2, PITX1, TCF7L1, ENPEP, ABLIM1, ACKR3, LIAS, ELMO1, SH3YL1, LRRC2, BPGM, PKP2, NLGN1, MT1H, SLN, MEF2C, FAM117A, FAM169A, ZNF91, RND3,
GOT1, FTH1, FGG, MRPS10, ARHGEF28, SUPV3L1, EN1, FGF9, BAALC, SCPEP1, MUC5B, IL1B, H2AC6, SCNN1A, NPTX2, GYPA, RNASE2, ADGRL2, AP2S1, FLOT1, MYBL1, PLEKHM1, KRT5, ADCY2, CRIP1,
DIRAS2, TRIB2, MECOM, LRRC17, KCNN2, GRIA3, ARG2, DNAJA3, SLC17A7, ACTG2, MT3, PDE8B, PTK2B, C14orf132, JCAD, GREM1, MAGI2, NOX4, SPATA7, STC2, MUC2, KRT13, PGAM1, KLRF1, SYNE3,
LY6H, ITGA1, CNN3, ELANE, NCALD, MAGOH, TOX, MS4A12, AK5, NOL3, MB, MT1E, PAPSS2, ZNF331, HYAL1, SDC1, CCK, COX7A1, SERPINA5, FXYD6, KLK5, SHC1, RPRD1A, KLHL4, ZNF573

Decreased expression (250):
LGALS3BP, STAT3, AGR2, IKBKE, SRC, CEACAM6, IFI44L, SMC1A, TSPAN8, NTS, AKR1B10, TNC, C1R, C1S, SYNGR3, CYP1B1, MET, CDCA4, GPX2, SEMA4D, CRISPLD2, ITPR3, ADCY3, HOXC6, NBL1,
PROS1, ISG15, IFI27, LAPTM4B, GPRC5A, ZBTB18, AKR1C2, AKR1C1, TGM2, BIRC3, IL2RG, OAS3, COCH, CFB, STOM, DEGS1, PTCH1, TSPAN4, ERAP2, SFTPA2, OAS1, RPS6KA5, IFI6, JPT2, IFITM1,
MAGED1, MX1, IFIT3, TATDN2, BST2, CD82, PTGES, SFTPC, SERPINE2, RNF167, IL6ST, CNP, TESC, LAMC1, FOXC1, OASL, IFIT1, FAM171A1, ATP10B, TM9SF3, CPS1, CH25H, PDE4D, NOTCH2, TXNIP,
FBLN1, ADNP, BMI1, SORD, SLAMF7, ITM2A, FAM30A, PPARG, ALDH3A1, IGF2BP3, MMP7, MFAP4, PGGHG, TMC5, CAPRIN1, FAM3C, SGMS1, TNFSF10, CLDN1, ATP8A1, DMBT1, ID1, SFTPB, SMOX, SPRR2B,
NBR1, SSBP2, FBN1, CPD, ALDH1A3, MCOLN1, AKR7A2, XAF1, C4BPA, TM4SF1, RAB20, HERC6, RSAD2, EPHB2, BCLAF1, GPR171, FIS1, SLC37A4, SLC27A2, ALDH18A1, WNT5A, RAD23B, IL7R, IL2RB, FUS,
DLX2, LANCL1, ALDH2, POF1B, HMGCS1, ADGRG6, CDS1, SIGLEC1, RPN2, CHEK2, SPINK2, NCKAP1L, TJP2, PDZD8, GZMA, IFITM2, LAMP2, ACACA, TAC1, CTR9, PRRX2, IL13RA2, NAMPT, RBMS3, PGC,
FUCA1, SERPING1, XIC, ITGBL1, HNRNPR, CXCL1, RNF43, SPTAN1, MALL, CHPT1, FAM111A, KHDRBS1, CCL15, PRF1, IDE, PLAT, CD151, CTSW, SLAMF1, ABCC1, NCAPD3, FGFR3, TSPYL1, DDX60, NPAT,
CXCL8, SCARA3, NEFH, PLA1A, HERC5, MYO1C, PSIP1, GJB1, RETREG3, USP7, STEAP1, TAF15, COL4A5, ABCG1, NPY, AFF1, RGS1, ECPAS, LAMC2, CRTC3, S100P, AKR7A3, VCX2, PKP3, NID2,
ADO, MUC13, NKX2-1, PMEPA1, BATF3, BCL11B, TBC1D9B, NFE2L3, APOL6, RBM3, RCAN1, ABCA2, JCHAIN, SPAG1, MMP1, CXCL5, BCL7B, CTDSPL, PDHX, WEE1, SIRT3, DEFB4A, SLC19A1, CST3, LTBR,
SCGB1A1, OAS2, SOD3, PRNP, TPD52, PTPRN2, GRSF1, NAAA, BIN1, CAVIN2, UTRN, TG, PDIA3, APOD, LCN2, DVL1, TKTL1, CST7, APOL1, CFLAR, FMO2, FOXF2, GP1BA, SSX1, GIMAP5
